# C9ORF72 Brain Transgenic (C9ORF72 BAC including 500 G4C2 repeats) GSE74973

Organism: Mus musculus
Source: Enrichr library RNA-Seq Disease Gene and Drug Signatures from GEO
Set type: genes differentially expressed between conditions of a GEO RNA-seq study
Resource: http://www.ncbi.nlm.nih.gov/geo/

Up-regulated or higher (498):
C9orf72, Bltp1, 6820431F20Rik, 9930111J21Rik2, Aak1, Abat, Abca1, Abl2, AC182748, Acad9, Adarb1, Adcyap1r1, Aff4, Ahctf1, Ahnak, AI314180, Akap11, Akap9, Aldoc, Alkbh5, Amfr, Amph, Ankrd17, Ankrd33b, Ankrd46,
Ap2b1, Apc, Arfgef1, Arglu1, Arhgap5, Arhgef7, Arid4b, Arpp19, Arpp21, Atp1a3, Atp1b1, Atp6v1b2, Atp8a1, Atrx, Baiap2, Baz1b, Bcor, Bdnf, Bicd1, Birc6, Bmpr2, Bpnt2, Braf, Brinp1, Brwd1,
Btaf1, Bzw1, Cacna1e, Cacna2d1, Camk2d, Camk4, Camkk1, Camta1, Capza2, Cbx5, Ccdc107, Ccdc88a, Ccnl2, Cct2, Cdc42bpa, Cdc50a, Cdk17, Cdkl5, Cdr1, Celf2, Cep170, Chd6, Ckb, Clasp2, Clk1,
Cltc, Cnot1, Cnot7, Cntn3, Col6a1, Cpa6, Cpne7, Crebrf, Csnk1a1, Csnk2a1, Cst3, Ctnnb1, Cul4a, Cyb5r4, Cyld, Nopchap1, Dapk1, Ddi2, Ddx17, Ddx3x, Ddx5, Dennd5a, Dgkg, Dgki, Dhx15,
Dmd, Dmxl1, Dmxl2, Dnaja1, Dop1a, Dpp10, Dtna, Eef1a1, Eeig2, Eif1ax, Eif4a2, Eif5a, Eml5, Enpp5, Erbin, Erc1, Etnk1, Etnppl, Etv3, Ext1, Fam107a, Fam135a, Far1, Fat1, Fat3,
Fbxl5, Fem1b, Fgd4, Fndc3a, Fras1, Fryl, Ftl1, Fut9, Gaa, Gabbr1, Gabrb3, Gabrg3, Gad1, Gad2, Gadd45b, Gda, Gfap, Ghitm, Glce, Glrx2, Gls, Glul, Gm10039, Gm10240, GM10718,
GM10800, Gm13370, Gm13394, Gm13722, Gm14295, Gm14296, Gm14305, Gm14391, Gm14399, Zfp1009, Gm14443, GM15662, Gm17131, Gm17132, Gm21092, Gm21769, GM21962, Gm28661, Gm37515, Gm38393, Gm42669, Gm42785, Gm42857, Gm42927, Gm43540,
Gm43960, Gm44715, Gm45038, Gm4631, Gm6483, Gm7336, Gmfb, Gmps, Gnai1, Gng4, Golga4, Gpcpd1, Gpm6a, Gprasp1, Gprc5b, Gria2, Gria3, Grik2, Grk4, Grm5, Habp4, Hap1, Herc2, Hexb, Hmgcs1,
Hnrnpa3, Hnrnph1, Hnrnpl, Hnrnpu, Homer1, Hook3, Hsp90aa1, Hspa1b, Hspa4, Hspa4l, Hspa5, Hspa8, Hsph1, Htr2c, Hycc2, Idh3b, Il1rapl1, Il6st, Ipo5, Iqsec3, Jmjd1c, Kcna2, Kcnc1, Kcnh1, Kcnh7,
Kcnj4, Kdm5a, Kidins220, Kif1b, Kif5b, Kif5c, Klhl24, Klhl7, Klhl9, Kmt2c, Kpnb1, Kras, Krit1, Lars2, Ldha, Lgi1, Lgi2, Lmo3, Lmo7, Lnpep, Lonrf2, Lpgat1, Lrba, Lrp1b, Lrrc58,
Ltn1, Luc7l, Luc7l2, Lyst, Lzts1, Macf1, Map2, Mapk1, Mapk6, Matr3, Mbnl2, Mcf2l, Mctp1, Mdh1, Mdm4, Mef2a, Meis2, Mfap3l, Mga, Mib1, Mkln1, Mrtfb, Msi2, mt-Atp6, mt-Atp8,
mt-Co1, mt-Co3, mt-Nd1, mt-Nd2, mt-Nd3, mt-Nd4, mt-Nd4l, mt-Nd5, mt-Nd6, Mtmr4, Mtor, Mtrex, Myo16, Myo5a, N4bp2l2, Nacc2, Napb, Nav1, Nav2, Nbea, Ndnf, Ndst4, Ndufa12, Nktr, Nnat,
Noct, Nptx2, Nr1d2, Nrip3, Nrp2, Nrsn1, Nsd1, Nsd2, Nsg2, Ntrk2, Nucks1, Nup98, Oga, Ogfrl1, Ogt, Osbpl8, Pabpn1, Pafah1b1, Pak3, Pan3, Papola, Paqr8, Parp1, Pcm1, Pcmtd1,
Peg3, Per3, Pfn2, Pgap1, Phip, Pi4ka, Pign, Pikfyve, Pitpna, Plekha1, Plk2, Plp1, Ppia, Ppm1e, Ppm1l, Ppp1cb, Ppp1cc, Ppp2ca, Ppp3ca, Ppp3cb, Prex2, Prkab2, Prkca, Psg16, Psme4,
Ptbp2, Pten, Ptp4a2, Ptpn4, Ptprd, Pum2, Purb, Pxdn, Qki, Rab2a, Rab3c, Rabep1, Rabgap1l, Ranbp2, Rap1gap, Rasa1, Rasa2, Rasa3, Rb1cc1, Rbm39, Reep1, Reln, Rev3l, Rgs2, Rimbp2,
Ripor2, Rlim, Rmnd5a, Rnf11, Rpl13a, Rpl3, Rpl30, Rpl34, Rps12-ps3, Rps15a, Rps18, Rps2, Rps27a, Rps7, Rtn4, Ryr3, Sacs, Scd1, Scd2, Scg2, Scn1a, Scn2a, Scn4b, Scoc, Sdcbp,
Sdha, Sec14l1, Selenop, Serpini1, Setx, Sf3b1, Sgip1, Sgk1, Slc16a1, Slc1a3, Slc24a2, Slc25a36, Slc2a3, Slc38a2, Slc38a6, Slc4a10, Slc4a4, Slc5a3, Slc6a1, Slc6a11, Slitrk4, Slk, Smg1, Snx10, Son,
Srek1, Srp54b, Srsf1, Srxn1, Ssbp2, Ssh2, Stard7, Strbp, Strip2, Strn, Sub1, Sv2b, Sv2c, Synpr, Tacc1, Taok1, Tbc1d24, Tef, Tenm3, Tiam1, Tmcc1, Tmem245, Tmem65, Tmem72, Tmsb4x,
Tmtc1, Tmx4, Tnik, Tnks2, Tnpo1, Tomm20, Trank1, Trim35, Trip12, Trp53bp1, Tsc22d1, Ttbk2, Ttc14, Ttll7, Tulp4, Ube2d3, Ube3a, Ubn1, Ubr3, Ubr5, Uchl1, Usp29, Usp34, Usp46, Usp47,
Usp9x, Vcp-rs, Vldlr, Vps13c, Vps35, Wdr6, Xkrx, Xpo1, Ypel2, Ywhaq, Zbtb1, Zbtb20, Zcchc12, Zfand5, Zfp451, Zfp644, Zfp704, Zmiz1, Zmym2, Zfp106, Zfp638, Zwint, Zyg11b

Down-regulated or lower (497):
Stum, Creb5, Abca2, Abr, AC149090, AC152063, Acot7, Actb, Actg1, Actr1b, Adcy1, Adcy2, Add1, Adgrb1, Adgrb2, Adgrl1, Agap2, Agpat3, Agrn, Ahcyl1, AI593442, Ak5, Akap6, Akt3, Aldoa,
Ank, Ankrd11, Ap2a2, Ap2m1, Ap3d1, Apba1, Apba2, Apbb1, Apc2, Aplp1, Aplp2, Apoe, App, Arc, Arf1, Arfgef3, Arhgap26, Arhgap32, Arhgap35, Arhgdia, Arhgef17, Arhgef2, Arid1a, Arnt2, Arrb1,
Nat8l, Astn1, Atmin, Atp1a1, Atp1a2, Atp2a2, Atp2b1, Atp2b2, Atp2b4, Atp5f1a, Atp6ap1, Atp6v0a1, Atp6v0c, Atp9a, Atxn7l3, B3gat1, Bex3, Bin1, Bmal1, Brsk1, Brsk2, Bsn, C1ql3, Cabin1, Cacna1a,
Cacnb3, Calm1, Calm2, Calm3, Calr, Camk2a, Camk2g, Camk2n1, Camkk2, Camsap2, Camta2, Cap2, Cbx6, Cck, Cdk14, Cdk5r2, Celf3, Celf4, Celf5, Celsr2, Cend1, Cep170b, Chd5, Chd8, Chgb,
Chn1, Chst1, Cic, Clstn1, Clstn3, Clu, Cobl, Cox6a1, Cpe, Cplx1, Cplx2, Cpne6, Crebbp, Crocc, Crtc1, Csmd2, Csnk1g2, Ctnnd2, Ctsb, Cx3cl1, Cyfip2, Cyp46a1, Ilrun, D430041D05Rik, Dab2ip,
Dcaf5, Dctn2, Ddn, Dgkz, Dkk3, Dlg1, Dlg3, Dlg4, Dlgap1, Dlgap3, Dmtn, Dnah6, Dnm1, Dpysl2, Dst, Dusp3, Dync1h1, Eef1a2, Eef2, Efhd2, Egr1, Eif3c, Enc1, Eno1, Enpp2,
Epb41l1, Ephb6, Epn1, Etl4, Etv5, Faim2, Fam131a, Fam168a, Fam234b, Fam81a, Fbxl16, Flot1, Fry, Fscn1, Fth1, Gabbr2, Galnt9, Gapdh, Gas7, Gcn1, Gdi1, Gfod1, Git1, Glcci1, Gm10359,
Gm10600, Atp6-ps, Gm12671, Gm13301, Gm15459, Atp6v0c-ps2, Hectd4, Mtrnr2l7, Gm28437, Gm29216, Gm3883, Gm5859, Ajm1, Gnao1, Gnb1, Gnb2, Gnl1, Got1, Got2, Gpm6b, Gpr26, Grin1, Grin2a, Grin2b, Grina,
Grk2, H4c4, Hba-a1, Hba-a2, Hbb-bs, Hcfc1, Hdgf, Hecw1, Hivep1, Hivep2, Hk1, Hpca, Hpcal4, Hsp90ab1, Huwe1, Hyou1, Icam5, Igfbp5, Ints1, Iqsec1, Iqsec2, Itm2b, Itm2c, Itpr1, Jakmip1,
Jph3, Jph4, Kalrn, Kcnh3, Kcnj9, Kcnma1, Khdrbs3, Kif1a, Kif21a, Kif21b, Kif3c, Kif5a, Klc1, Klhdc3, Kmt2a, Lamp5, Large1, Ldhb, Leng8, Lingo1, Lmo4, Aatk, Lmtk2, Lrp1, Lsamp,
Ly6e, Lzts3, Map1a, Map1b, Map7d1, Mapk10, Mapk8ip1, Mapk8ip2, Mapk8ip3, Mapre2, Mapt, Mast3, Med13l, Med24, Mef2c, Megf8, Mfge8, Mfn2, Mgll, Mical2, Mink1, Mllt6, Mmp17, Mpp2, Mprip,
Mras, mt-Co2, mt-Cytb, Mtss2, Myo18a, Napa, Ncald, Ncam1, Ncdn, Ndrg2, Ndrg4, Nedd4, Nefl, Nell2, Neurl1a, Nfasc, Nfe2l1, Ngef, Nisch, Nlgn2, Npdc1, Nptx1, Nptxr, Nrcam, Nrgn,
Nrn1, Nrxn1, Nsf, Nsmf, Nuak1, Ogdh, Olfm1, Osbpl1a, Pacsin1, Pak1, Pcdh10, Pcdhgc5, Pcsk2, Pde2a, Pdp1, Pfkm, Phactr1, Phf24, Phyhip, Gpi1, Pip5k1c, Pitpnm1, Pitpnm2, Pja1, Pja2,
Pkm, Plcb1, Plch2, Pld3, Plxnd1, Ppfia3, Ppme1, Ppp1r9b, Ppp2r1a, Ppp2r2c, Ppp6r1, Prex1, Prickle1, Prkacb, Prkar1a, Prkar1b, Prkcb, Prkce, Prnp, Prpf8, Prrc2b, Prrc2c, Prrt2, Psd, Ptgds,
Ptms, Ptpn5, Ptprk, Ptprn, Ptprn2, Ptprs, R3hdm1, R3hdm2, Rab6a, Rab6b, Rap1gap2, Rapgef1, Rapgef2, Rapgef4, Rasgrf2, Rasgrp1, Rbfox1, Rbfox2, Rbfox3, Rhob, Rims1, Rnf112, Rnf157, Rnf187, Rph3a,
Rpl21, Rpl26, Rpl3-ps1, Rpl30-ps9, Rpl34-ps1, Rpl41, Rps12, Rps15, Rps2-ps10, Rps29, Ryr2, Sars1, Satb1, Scaf1, Scn1b, Scn2b, Scn8a, Scube1, Sel1l, Selenow, Sema6b, Sema7a, Serinc3, Sez6l, Sf3b2,
Sgsm1, Sgsm2, Shank1, Shank3, Shc3, Sipa1l1, Sirpa, Slc12a5, Slc17a7, Slc22a17, Slc30a3, Slc39a10, Slc8a2, Smarca2, Smarca4, Smarcc2, Snap25, Snhg11, Snrpn, Sorl1, Sort1, Sparcl1, Spock2, Sprn, Sptan1,
Sptbn1, Sptbn2, Sptbn4, Stmn1, Stmn2, Strn4, Stx1a, Stx1b, Stxbp1, Sult4a1, Supt5, Sv2a, Syne1, Syngap1, Syngr1, Synj2, Syp, Syt1, Syt13, Tcf25, Tecr, Tenm4, Thra, Thy1, Tle5,
Tmem132a, Tmem151a, Tmem151b, Tmem63b, Tnk2, Tnr, Tom1l2, Tpm3, Tppp, Trak1, Trim9, Trpc4ap, Tsnax, Tspan7, Tspoap1, Ttc3, Tuba1a, Tuba4a, Tubb5, Tubb2a, Tubb3, Tubb4a, Tubb4b, Uba1, Uba52,
Ubb, Ubc, Ube2o, Ube2v1, Ubr4, Unc13a, Vcp, Vgf, Wbp2, Wdfy3, Wdr7, Wwc1, Ywhae, Ywhag, Ywhah, Ywhaz, Zbtb18, Zc3h7b, Zfp365, Zfr, Zmiz2, Zfp523

Study: GSE74973
